Organism: Homo sapiens
Source: Enrichr library L1000 Kinase and GPCR Perturbations
Set type: genes differentially expressed after knockdown, knockout, mutation or overexpression of the named gene
Resource: https://clue.io/

Up-regulated or higher (300):
ABHD18, ACAA1, ACKR5, ADCK2, ADGRE5, ADGRG1, AIF1, AKAP6, AKAP8, AKIRIN1, ALDOA, ALX3, ANKRD26, AOC4P, AP1S2, APBA3, ARFGAP1, ARHGEF1, ARHGEF15, ATG10, AVPR2, B3GNT4, BAHD1, BTF3, C14ORF56,
C22orf46P, CABP1, CABP2, CACNA2D1, CASP2, CASP3, CBFA2T2, CBLIF, CCR6, CD300C, CDC73, CDH8, CDH9, CDON, CELF3, CEP162, CEP250, CHRM4, CHRNA10, CHRNG, CHSY1, CIRBP, CLDN16, CLUL1, CNOT6,
CNR1, COLEC10, COLQ, CRCP, CSF3R, CTBP2, CTNS, CYRIB, DDB1, DDIT4, DDN, DDX50, DELEC1, DHDDS, DIAPH2, DISC1, DLG4, DMC1, DMRT1, DNAJC1, DNAJC3, DNALI1, DPYSL4, DRD2, EDA,
EEF1B2, EIF3M, ELAVL3, EMX1, ERMAP, ERN2, ESS2, FBXW11, FETUB, FGD2, FHIP2B, FHIT, FKBPL, FLJ11710, FLJ20712, FMO6P, FOXB1, FSHR, G6PC2, GCK, GHRHR, GLRA1, GMEB2, GNRH1, GRIA3,
GRIN2A, GRIN2B, GRM2, GSTT4, H2BC12, HCG4B, HK3, HLA-DRB6, HOXA2, HP1BP3, HPS5, HRH4, IDH2, IFNA14, IFNA7, IGF1R, IL22, INE1, INHBC, INTS3, IRF2BP1, JAK2, KAZN, KCNA4, KCNJ2,
KCNJ5, KDM8, KNG1, KRT38, KRTAP1-3, KRTAP5-8, LGALS8, LIPA, LIPE, LMTK1, LOC257152, LOC729164, LPAL2, LRFN3, LSM2, LUC7L, LUC7L2, LYPLA1, MAGEL2, MAML1, MAMLD1, MAPKAPK5, MAPKAPK5-AS1, MAU2, MINAR1,
MLLT10, MMP24, MPP3, MRPS10, MSL3, MTM1, MYH1, MYH7, MYO3A, NAA10, NDUFAB1, NDUFAF5, NEBL, NECAB2, NEIL1, NKRF, NMBR, NME7, NOP56, NOS1AP, NOTCH1, NPFFR1, NR2F1, ODR4, OR2B6,
OR6A2, P2RX2, PAPPA2, PCDHA9, PDHX, PGS1, PHACTR1, PHF21A, PHF3, PIK3R2, PIK3R5, PIWIL1, PKDREJ, PLCXD1, POLG, PPA1, PPME1, PPP1R3A, PRDM14, PRDM9, PRMT3, PRRG3, PRSS16, PSMB8, PTGER1,
PURA, PYHIN1, QKI, QPCTL, RAB11FIP3, RAG1, RASSF7, RAVER2, RAX, RBCK1, RBM17, RCE1, RECQL, RGS17, RGS4, ROBO4, RORC, RPL10, RPL21, RPL27, RPL32, RPL36A, RPL7, RPS3, RPS6KA6,
RREB1, RRP8, RXRB, SATB1, SCAI, SCO2, SDK2, SETDB1, SGCD, SHB, SHCBP1L, SHPK, SIGLEC7, SIM1, SIRT7, SLC22A13, SLC26A10P, SLC27A3, SLC31A2, SLC6A7, SLITRK3, SMPD2, SP4, SPP1, SPX,
SREBF1, SUB1, SUGP1, SUPT5H, SYCP1, SYT12, TACR1, TAS2R3, TCF20, TCL1B, TCL6, THRB, THY1, TICAM1, TIMM50, TLR1, TM2D1, TMED9, TMEM132A, TMEM183A, TMEM8B, TNFRSF13B, TNXB, TOX4, TRD,
TRGV5, TRIM3, TRIP6, TRPC2, TSHB, TSLIG3A, TUB, UBTF, UNC13A, USP10, UTY, VPS53, WNT2B, WNT6, WWP1, XBP1, YME1L1, ZC3H11A, ZMYM6, ZNF224, ZNF277, ZNF507, ZNF571, ZNF710, ZZEF1

Down-regulated or lower (300):
ABHD6, ABLIM1, ACADS, ADAM7, ADORA1, AGK, AGO1, ALOX12, AMFR, ANP32E, AP1G1, APC2, ARHGEF26, ARMC8, ASGR1, ASMTL-AS1, ATAD2B, ATG13, ATG7, BACE1, BAMBI, BATF3, BBS10, BCO1, BPNT1,
BTG4, C2CD2L, C2CD5, CABYR, CAMK4, CARD9, CATR1, CBL, CCDC70, CCKAR, CCL7, CCNA1, CD36, CDC25C, CDK6, CDKL5, CEBPE, CEBPZ, CENPA, CFP, CHPF, CHRNA4, CLASP2, CLGN, CLIP2,
CLPB, CMTM6, CNTNAP1, COL18A1, COMMD9, CPLX2, CRHR2, CTCF, CYP3A43, CYP4F2, DHX32, DICER1, DNAJC16, DNAJC17, DNASE1L3, DNMT1, DRP2, DSCC1, EDA2R, EDNRA, EEF1G, EFNA2, EIF2B5, EMC8, ENTPD5,
ERAP1, ERCC2, ERH, ETV1, FAAP100, FAM224A, FAM66D, FBXL15, FBXL5, FOSL1, FRAT1, FSD1, GABRA6, GALR2, GARNL3, GDNF, GET1, GIT2, GNAI2, GNPTAB, GPX4, GSTA4, H2AC16, H3C1, H4C13,
HADHA, HCRTR1, HDGFL3, HEXIM1, HFE, HNRNPDL, HOXA3, HTR5A, HTR7P1, ICMT, IL18BP, ILK, IRF9, ITGB5, ITSN2, JPH3, KCNA2, KCND3, KCNV2, KHDC1L, KIR2DS2, KLHL23, KPNA4, KRT35, KRT37,
KSR1, LAP3, LARP1, LBR, LBX1, LINC00837, LMNB2, LOC100130331, LRRC19, LRRC75B, LYN, MADCAM1, MAGEB4, MAN1A2, MAP3K9, MATN3, MAX, MC1R, MCFD2, MFAP3, MRPL19, MSC, MTHFD1, MTRF1L, MUSK,
MYH14, NBR1, NCBP2, NDC80, NDUFA9, NECTIN3, NF1, NLGN3, NNT, NPAS3, NR3C1, NRF1, NRG1, NUDT1, NUDT7, NUP88, NXF1, ONECUT1, OPRM1, PARL, PAX1, PAX7, PAXBP1, PDE4DIP, PDE7B,
PEX12, PEX13, PFKFB1, PFKFB2, PGAM2, PGAP6, PGP, PGPEP1, PIGC, PIH1D1, PIN1, PMS2P3, PNMA3, POLD1, POLD3, POP5, PPIP5K1, PPP1R2C, PPP2CA, PPP2R5E, PPP4R3B, PPP6R1, PROX1, PRUNE1, PSMC1,
PSMC4, PSMD11, PSMD2, PSME1, PTP4A2, PTPN1, PWP1, RAB7A, RAD51D, RARS2, RB1, RBBP9, RBMY2FP, RCAN2, RDH8, REPIN1, RFXANK, RGS11, RIF1, RIOK3, RNF170, RPIA, RPS2P45, RUNX1, SAC3D1,
SCLY, SCN1A, SEMA5A, SEMA6D, SENP2, SENP5, SEPTIN8, SFMBT1, SHANK2, SLC25A42, SLC33A1, SLC35A3, SLC35F6, SLC4A1AP, SLC5A5, SLC61A1, SMG7-AS1, SMIM14, SMIM8, SORBS3, SORT1, SOS1, SOX1, SPACA1, STAMBPL1,
SYMPK, SYNJ2BP, TACC1, TACC2, TAS2R7, TBR1, TENM4, TIGD6, TIMCC, TK1, TM4SF5, TMEM260, TMPO, TONSL, TRAK2, TRIAP1, TRIP4, TTTY15, TWF2, TXK, TYMS, UBASH3A, UBE2A, UBE2D1, UBE3A,
UNG, VASH2, VCX2, VENTXP1, VHL, VPS28, WDR62, WNT16, WNT8B, ZFAND3, ZFP37, ZNF137P, ZNF142, ZNF235, ZNF304, ZNF355P, ZNF484, ZNF492, ZNF551, ZNF552, ZNF586, ZNF8, ZNF813, ZPR1P1, ZSCAN5A

Set: FZD3 knockdown 96h MCF7
